# CRCGN010_HEPG2_24H:N09

Organism: Homo sapiens
Source: Harmonizome dataset Carcinogenome Chemical Perturbation Carcinogenicity Signatures
Set type: small molecule perturbation
Association: gene-small molecule perturbation associations by differential expression of gene following small molecule perturbation
Measurement: gene expression by L1000 assay

vinyl toluene 9.9 um perturbation at 24 h in HEPG2 (Carcinogenome)

Increased expression (30):
- PPARG (peroxisome proliferator activated receptor gamma)
- CXCL2 (C-X-C motif chemokine ligand 2)
- MNAT1 (MNAT1 component of CDK activating kinase)
- CBR1 (carbonyl reductase 1)
- P4HTM (prolyl 4-hydroxylase, transmembrane)
- E2F2 (E2F transcription factor 2)
- MAP3K4 (mitogen-activated protein kinase kinase kinase 4)
- HDGFL3 (HDGF like 3)
- NOL3 (nucleolar protein 3)
- CCL2 (C-C motif chemokine ligand 2)
- SFTPB (surfactant protein B)
- CIAO3 (cytosolic iron-sulfur assembly component 3)
- TIAM1 (TIAM Rac1 associated GEF 1)
- GPER1 (G protein-coupled estrogen receptor 1)
- NOSIP (nitric oxide synthase interacting protein)
- RFC5 (replication factor C subunit 5)
- ABHD6 (abhydrolase domain containing 6, acylglycerol lipase)
- MAPKAPK2 (MAPK activated protein kinase 2)
- HLA-DRA (major histocompatibility complex, class II, DR alpha)
- TIMM22 (translocase of inner mitochondrial membrane 22)
- HSPA1A (heat shock protein family A (Hsp70) member 1A)
- SHCBP1 (SHC binding and spindle associated 1)
- MEST (mesoderm specific transcript)
- JADE2 (jade family PHD finger 2)
- SORBS3 (sorbin and SH3 domain containing 3)
- IKBKE (inhibitor of nuclear factor kappa B kinase subunit epsilon)
- DDX42 (DEAD-box helicase 42)
- IFT46 (intraflagellar transport 46)
- ZNF32 (zinc finger protein 32)
- SSBP2 (single stranded DNA binding protein 2)

Decreased expression (28):
- LDHD (lactate dehydrogenase D)
- IARS2 (isoleucyl-tRNA synthetase 2, mitochondrial)
- CDC20 (cell division cycle 20)
- UGDH (UDP-glucose 6-dehydrogenase)
- VAT1 (vesicle amine transport 1)
- PCNA (proliferating cell nuclear antigen)
- HMGCS1 (3-hydroxy-3-methylglutaryl-CoA synthase 1)
- ST6GALNAC2 (ST6 N-acetylgalactosaminide alpha-2,6-sialyltransferase 2)
- GOLT1B (golgi transport 1B)
- CCDC86 (coiled-coil domain containing 86)
- KDM3A (lysine demethylase 3A)
- ACOT9 (acyl-CoA thioesterase 9)
- ENOPH1 (enolase-phosphatase 1)
- SLC7A5 (solute carrier family 7 member 5)
- HMG20B (high mobility group 20B)
- EIF5 (eukaryotic translation initiation factor 5)
- RBM15B (RNA binding motif protein 15B)
- WASHC4 (WASH complex subunit 4)
- DDX3Y (DEAD-box helicase 3 Y-linked)
- MTA1 (metastasis associated 1)
- MEPCE (methylphosphate capping enzyme)
- NRIP1 (nuclear receptor interacting protein 1)
- SREBF2 (sterol regulatory element binding transcription factor 2)
- HSPA6 (heat shock protein family A (Hsp70) member 6)
- TUBA3C (tubulin alpha 3c)
- FGFR4 (fibroblast growth factor receptor 4)
- FIS1 (fission, mitochondrial 1)
- TXNRD1 (thioredoxin reductase 1)
